BRD-K19220233_-666_A375_6.0_h_10.0_um
Homo sapiens, Harmonizome dataset LINCS L1000 CMAP Signatures of Differentially Expressed Genes for Small Molecules

Set type: small molecule perturbation
Association: gene-small molecule associations by differential expression of gene following small molecule perturbation
Measurement: gene expression by L1000 assay

Increased expression (57):
- PRPF40A (pre-mRNA processing factor 40A)
- IFT57 (intraflagellar transport 57)
- RGCC (regulator of cell cycle)
- TDO2 (tryptophan 2,3-dioxygenase)
- PEG3 (paternally expressed 3)
- PCK1 (phosphoenolpyruvate carboxykinase 1)
- CPE (carboxypeptidase E)
- 1060P11.3
- BSG (basigin (Ok blood group))
- ACKR3 (atypical chemokine receptor 3)
- EGR3 (early growth response 3)
- GUCY1B1 (guanylate cyclase 1 soluble subunit beta 1)
- NEBL (nebulette)
- ASPN (asporin)
- RGS5 (regulator of G protein signaling 5)
- AHNAK2 (AHNAK nucleoprotein 2)
- EIF5A (eukaryotic translation initiation factor 5A)
- COBLL1 (cordon-bleu WH2 repeat protein like 1)
- ADAMTSL3 (ADAMTS like 3)
- BTG2 (BTG anti-proliferation factor 2)
- ENO1 (enolase 1)
- COL18A1 (collagen type XVIII alpha 1 chain)
- CAV1 (caveolin 1)
- TRIM2 (tripartite motif containing 2)
- CD9 (CD9 molecule)
- CD24 (CD24 molecule)
- POLR2E (RNA polymerase II, I and III subunit E)
- L1CAM (L1 cell adhesion molecule)
- PBX3 (PBX homeobox 3)
- EEF1A2 (eukaryotic translation elongation factor 1 alpha 2)
- CD69 (CD69 molecule)
- HPGD (15-hydroxyprostaglandin dehydrogenase)
- PPL (periplakin)
- GRB14 (growth factor receptor bound protein 14)
- IGFBP2 (insulin like growth factor binding protein 2)
- RARRES2 (retinoic acid receptor responder 2)
- ICAM3 (intercellular adhesion molecule 3)
- ABAT (4-aminobutyrate aminotransferase)
- KDR (kinase insert domain receptor)
- GUCY1A1 (guanylate cyclase 1 soluble subunit alpha 1)
- CALD1 (caldesmon 1)
- TUBA1A (tubulin alpha 1a)
- CDH1 (cadherin 1)
- HLA-DQA1 (major histocompatibility complex, class II, DQ alpha 1)
- CA2 (carbonic anhydrase 2)
- CRIP2 (cysteine rich protein 2)
- BAX (BCL2 associated X, apoptosis regulator)
- LRBA (LPS responsive beige-like anchor protein)
- TMSB15A (thymosin beta 15A)
- HSPG2 (heparan sulfate proteoglycan 2)
- TNNT1 (troponin T1, slow skeletal type)
- EPHX1 (epoxide hydrolase 1)
- LAMP2 (lysosome associated membrane protein 2)
- EMP1 (epithelial membrane protein 1)
- ITM2A (integral membrane protein 2A)
- NRP1 (neuropilin 1)
- EGR1 (early growth response 1)

Decreased expression (89):
- ACBD3 (acyl-CoA binding domain containing 3)
- ADM (adrenomedullin)
- ADO (2-aminoethanethiol dioxygenase)
- ADRB2 (adrenoceptor beta 2)
- AURKA (aurora kinase A)
- BAG3 (BAG cochaperone 3)
- BLCAP (BLCAP apoptosis inducing factor)
- CANT1 (calcium activated nucleotidase 1)
- CCNA2 (cyclin A2)
- CDC25A (cell division cycle 25A)
- CDC42EP4 (CDC42 effector protein 4)
- CEBPB (CCAAT enhancer binding protein beta)
- CHERP (calcium homeostasis endoplasmic reticulum protein)
- CNOT4 (CCR4-NOT transcription complex subunit 4)
- CX3CR1 (C-X3-C motif chemokine receptor 1)
- CXCL5 (C-X-C motif chemokine ligand 5)
- CYP1B1 (cytochrome P450 family 1 subfamily B member 1)
- DDIT4 (DNA damage inducible transcript 4)
- DNAAF2 (dynein axonemal assembly factor 2)
- DNAJB1 (DnaJ heat shock protein family (Hsp40) member B1)
- DNTTIP2 (deoxynucleotidyltransferase terminal interacting protein 2)
- DUSP7 (dual specificity phosphatase 7)
- EXOSC4 (exosome component 4)
- FABP5 (fatty acid binding protein 5)
- FASTKD5 (FASTK mitochondrial RNA regulator 5)
- FBXO21 (F-box protein 21)
- FEN1 (flap structure-specific endonuclease 1)
- FOXO3 (forkhead box O3)
- FRAT2 (FRAT regulator of Wnt signaling pathway 2)
- FZD7 (frizzled class receptor 7)
- GCLM (glutamate-cysteine ligase modifier subunit)
- GLIPR1 (GLI pathogenesis related 1)
- GOLPH3L (golgi phosphoprotein 3 like)
- H2AX (H2A.X variant histone)
- HMGCS1 (3-hydroxy-3-methylglutaryl-CoA synthase 1)
- HNMT (histamine N-methyltransferase)
- HOXA5 (homeobox A5)
- HSPA8 (heat shock protein family A (Hsp70) member 8)
- HSPH1 (heat shock protein family H (Hsp110) member 1)
- IKZF1 (IKAROS family zinc finger 1)
- IMP3 (IMP U3 small nucleolar ribonucleoprotein 3)
- INTS5 (integrator complex subunit 5)
- IRS2 (insulin receptor substrate 2)
- ISG20L2 (interferon stimulated exonuclease gene 20 like 2)
- JADE1 (jade family PHD finger 1)
- JADE2 (jade family PHD finger 2)
- JMJD6 (jumonji domain containing 6, arginine demethylase and lysine hydroxylase)
- KCTD12 (potassium channel tetramerization domain containing 12)
- KDM2A (lysine demethylase 2A)
- KEAP1 (kelch like ECH associated protein 1)
- KPNA2 (karyopherin subunit alpha 2)
- KRT7 (keratin 7)
- LDLR (low density lipoprotein receptor)
- MBNL2 (muscleblind like splicing regulator 2)
- MEPCE (methylphosphate capping enzyme)
- MRFAP1L1 (Morf4 family associated protein 1 like 1)
- MTF2 (metal response element binding transcription factor 2)
- NOP16 (NOP16 nucleolar protein)
- NUP62 (nucleoporin 62)
- PATZ1 (POZ/BTB and AT hook containing zinc finger 1)
- PHF20 (PHD finger protein 20)
- PIP5K1B (phosphatidylinositol-4-phosphate 5-kinase type 1 beta)
- PLK2 (polo like kinase 2)
- PROM1 (prominin 1)
- PRPF4 (pre-mRNA splicing tri-snRNP complex factor PRPF4)
- PRUNE1 (prune exopolyphosphatase 1)
- PTGS2 (prostaglandin-endoperoxide synthase 2)
- RARRES1 (retinoic acid receptor responder 1)
- RBM15 (RNA binding motif protein 15)
- RIN2 (Ras and Rab interactor 2)
- RNMT (RNA guanine-7 methyltransferase)
- RPS11 (ribosomal protein S11)
- RRS1 (regulator of ribosome synthesis 1)
- SLC20A1 (solute carrier family 20 member 1)
- SLC30A1 (solute carrier family 30 member 1)
- SLC7A1 (solute carrier family 7 member 1)
- SLC7A11 (solute carrier family 7 member 11)
- SRGN (serglycin)
- SUV39H1 (SUV39H1 histone lysine methyltransferase)
- TEX10 (testis expressed 10)
- TGIF1 (TGFB induced factor homeobox 1)
- TIMM9 (translocase of inner mitochondrial membrane 9)
- TOB2 (transducer of ERBB2, 2)
- TRAPPC3 (trafficking protein particle complex subunit 3)
- TRIB3 (tribbles pseudokinase 3)
- TSKU (tsukushi, small leucine rich proteoglycan)
- UCK2 (uridine-cytidine kinase 2)
- USP1 (ubiquitin specific peptidase 1)
- VCAN (versican)
